Gene set: CPC002 VCAP 24H-ml-7-10.0
Species: Homo sapiens
Database: Enrichr library LINCS L1000 Chem Pert
Set type: genes differentially expressed after treatment with a drug or compound
Resource: https://clue.io/

Up-regulated or higher (38):
- AKR1C3 (aldo-keto reductase family 1 member C3)
- NFKBIE (NFKB inhibitor epsilon)
- ANK1 (ankyrin 1)
- NFATC3 (nuclear factor of activated T cells 3)
- ZXDB (zinc finger X-linked duplicated B)
- TEAD3 (TEA domain transcription factor 3)
- ZWINT (ZW10 interacting kinetochore protein)
- ZNF821 (zinc finger protein 821)
- PRR16 (proline rich 16)
- ZNF83 (zinc finger protein 83)
- EP400 (E1A binding protein p400)
- CBFA2T2 (CBFA2/RUNX1 partner transcriptional co-repressor 2)
- BATF (basic leucine zipper ATF-like transcription factor)
- FBXO7 (F-box protein 7)
- DSG2 (desmoglein 2)
- KATNA1 (katanin catalytic subunit A1)
- FERMT2 (FERM domain containing kindlin 2)
- CYP1A2 (cytochrome P450 family 1 subfamily A member 2)
- GLO1 (glyoxalase I)
- BMAL1 (basic helix-loop-helix ARNT like 1)
- C5 (complement C5)
- C11orf71 (chromosome 11 open reading frame 71)
- ITSN1 (intersectin 1)
- ITPR3 (inositol 1,4,5-trisphosphate receptor type 3)
- ACSF2 (acyl-CoA synthetase family member 2)
- LHX1 (LIM homeobox 1)
- TBC1D1 (TBC1 domain family member 1)
- ZNF395 (zinc finger protein 395)
- KCNK5 (potassium two pore domain channel subfamily K member 5)
- MTCL1 (microtubule crosslinking factor 1)
- ALDH3A2 (aldehyde dehydrogenase 3 family member A2)
- ZXDC (ZXD family zinc finger C)
- INF2 (inverted formin 2)
- CASP6 (caspase 6)
- LAP3 (leucine aminopeptidase 3)
- NRIP3 (nuclear receptor interacting protein 3)
- RETSAT (retinol saturase)
- NOTCH1 (notch receptor 1)

Down-regulated or lower (25):
CYSLTR2, DCLK1, EED, ETNK1, AURKA, TANC2, RAD9A, CPNE3, CALY, BBIP1, CCND3, APOA1, WASHC3, CYP2A7, BABAM2, IGFBP1, NALF2, TALDO1, ADRA1A, DAXX, CFLAR, KDM3A, MICALL1, TOR1A, REX1BD
